MGS1146 Murine HL1 cardiomyocyte hypoxia v normoxia GSE27975
Mus musculus, Enrichr library SysMyo Muscle Gene Sets

Study: GSE27975
Set type: genes differentially expressed in disease samples or models against controls
Resource: http://sys-myo.rhcloud.com/

Down-regulated or lower (165):
2810414N06Rik, 4930565N06Rik, 5730455P16Rik, Abraxas1, Alkbh6, Amacr, Angptl6, Antkmt, Ap5m1, Aptx, Arhgef2, Atp2a2, BC028528, Bckdhb, Bkgd, Blvrb, Bpgm, Cacna2d1, Cand2, Cbr4, Ccdc61, Cct2, Cdan1, Cenpv, Cirbp,
Commd10, Coq2, Cradd, Cyb5b, Decr2, Dgcr6, Dhrs11, Dnajc22, Dtymk, Dynlt3, E2f6, Echdc2, Emilin2, Enpp4, Exd2, Extl1, Fbxo16, Fbxo4, Fgf12, Fitm1, Frem1, Fuom, Galm, Gdi1, Gm11716,
Gmpr, Gstm1, Gstt1, Gstz1, Hddc3, Hjv, Hnrnph3, Hsd17b10, Hspb2, Idh1, Idnk, Ifi27, Il15, Il1r2, Ipp, Jtb, Katnal2, Kazald1, Khk, Klhl41, Lamb2, Lmod3, Lrrc8b, Lypd4, Mcts1,
Mettl24, Mettl4, Mief2, Mpi, Mr1, Nat8f1, Ncoa2, Drg1, Ndufaf4, Nectin2, Neil1, Nipa1, Nol3, Nsdhl, Nsun4, Nt5dc1, Ntmt1, Nubpl, Nudcd3, Nudt7, Oas1c, Optn, P4ha3, Pdcd2l, Pex19,
Pfdn5, Phkg2, Pink1, Pla1a, Plcl2, Poglut2, Pomt1, Ppara, Prcd, Prkag2, Psmb10, Rdh11, Rida, Rnf150, Rpl3l, Rrad, Rtca, Rufy1, Cabp1, Safb2, Sars1, Serhl, Serp2, Shox2, Slc1a3,
Slc25a28, Slc26a6, Slc47a1, Acat2, Spata24, Srr, Stat5a, Stub1, Stx11, Taf9b, Tcaf2, Tcap, Tceal1, Tcf24, Tgfbr3, Tinf2, Tlcd1, Tle6, Tmem11, Tmem147, Tmod4, Tnni1, Trit1, Trpm4, Trpt1,
Tstd3, Ubap1, Upb1, Urod, Vgll1, Vil1, Wdr5b, Wdr83, Zbtb25, Zfp157, Zfp870, Zfp945, Zfp946, Zfyve1, Zswim7
